# Fenobam

Organism: Homo sapiens
Source: Enrichr library LINCS L1000 Chem Pert Consensus Sigs
Set type: genes differentially expressed after treatment with a drug or compound
Resource: https://maayanlab.cloud/sigcom-lincs/#/Download

Up-regulated or higher (246):
A2M, ABCA3, ACAT1, ACAT2, ACKR3, ADAMTS1, ADGRG2, ADGRL2, ADH5, ALG5, ANKRD46, ANP32E, AQP1, ATAD2, ATIC, AUTS2, BCAS2, BCHE, BEX1, BMP2, BMP6, BMP7, BRCA1, C4BPA, CA2,
CCL19, CCL20, CCL21, CCL5, CCNB1, CCNE2, CCT2, CD200, CD58, CD9, CDC20, CDC5L, CDH2, CDKN1B, CEACAM7, CEP57, CHI3L1, CHI3L2, CHN1, CLIP3, CLU, CMAS, CNPY3, COL6A2, COPS4,
CRYAB, CTSZ, CXCL14, CYP26A1, DBN1, DEK, DHFR, DIMT1, DIPK1A, DLD, DLGAP5, DNAJB9, DNM3, EEF1A2, EEF1E1, EIF5B, EPHA3, ERGIC2, ESD, FAM162A, FANCI, FAXDC2, FBXO28, FBXO5, FGF13,
FRZB, GALNT3, GAS1, GDF11, GFRA1, GGH, GGPS1, GINS1, GLDC, GLUL, GOLT1B, GPC4, GRB14, GZMB, HAT1, HBB, HERC5, HMGN3, HNRNPL, HOMER2, HSPA1A, HSPB8, ID4, IFI6, IFIT1,
IFRD2, IGFBP2, ISL1, ITGB3, ITM2C, KCNN2, KIF2A, KRT13, KRT23, LEFTY1, LMNB1, LMO2, LRRFIP1, LTF, LUM, LY6E, LYZ, MAFB, MATN2, MCM6, MEA1, MELK, METTL18, MGP, MMADHC,
MMP10, MMP9, MN1, MOXD1, MPC1, MPDZ, MPPED2, MPZL2, MRPL39, MT1M, MTREX, MX2, NCAPD3, NDC80, NDNF, NEBL, NELFE, NGRN, NKX3-1, NLGN4X, NMI, NOLC1, NPY1R, ORC1, OXTR,
PCDH9, PCLAF, PCNA, PCOLCE2, PENK, PF4, PFDN4, PGAM1, PIGK, PIK3C2B, PITPNC1, PLIN2, PODXL, POLE2, POLR2I, PPBP, PPP1R1A, PRDX2, PRKAR2B, PROM1, PRR7, PSMA2, PSMA3, PSMA5, PSMD6,
PTGER3, PTPRD, PTS, RAB13, RBM34, RBP1, RCAN1, REEP1, RETREG1, RGL1, RGS2, RGS5, RPP40, RRM2, RUBCNL, S100A8, S100A9, S100P, SACS, SALL2, SAMD4A, SATB2, SCRG1, SDC2, SELENOP,
SEMA5A, SERPINF1, SERPING1, SLC1A1, SLC26A2, SLC39A8, SLC6A8, SOX11, SPAG6, SPARC, SPARCL1, SPC25, SRPRB, STEAP3, SYNM, TBCB, TBXA2R, TCFL5, TCN1, TFPI, THYN1, TIMM8B, TIMP3, TMEM45A, TNC,
TNFAIP6, TREM1, TRIP13, TSPAN13, TUBB2B, TWIST1, TXNDC9, TYMS, TYROBP, UNC119B, UNC50, UTP11, VCAM1, VLDLR, WASF1, WFDC2, XRCC5, ZBTB18, ZC3HAV1, ZNF423, ZW10

Down-regulated or lower (239):
P4HTM MID1 TPSAB1 ACTA2 TKTL1 ABCC5 HMGCS1 KLK5 NDP AHNAK ZC2HC1A MYO5C KLK7 FN1 SLC37A4 TPD52 SLC2A5 SFRP4 PVALB DDAH1 COL5A2 INHBB AKR7A2 DGKA ELF3
GASK1B AMIGO2 NHERF1 ANXA3 ZNF264 DHRS2 POLD4 GPRC5A TARBP1 IL2RG KLF9 CRCT1 IFITM2 MRPS16 SNAP25 RSRP1 MGAM ASXL2 IRS2 CSRP1 AHCYL1 RRS1 MCTP1 TMC5 FPR3
ARPP19 RNPEP KLK11 IL18 OAT SGCE SEPHS2 CHAC1 BLNK SFN SUN1 STX16 HLA-DQA1 NPR3 ITGBL1 AP1G2 AGR2 OSBPL10 GSTP1 TAOK3 IKZF1 G6PD CAPRIN2 ITGB4 TM4SF20
TNFRSF1A PLPP3 CDK5RAP3 DDT TRIB3 ZNF91 CDKN1A NFATC3 ZNF586 ERAP2 RAB9A NUSAP1 NUP85 GCNT3 COL4A5 DHRS1 ASNS WASHC4 CPS1 HERPUD1 NEDD4L ANKRD10 PIM1 MT1E ALDOB
KRT18 LPIN1 APOB TBL1X LSS KRT17 FBN1 ABLIM1 SPINT2 EPCAM SLC39A4 BLVRB PRPF4 MDFIC LLGL2 PIEZO1 CAVIN1 GOLGA8H CASP10 SLC7A11 LDOC1 SI BIK SLC25A6 VNN1
PELI1 MAGEB2 UBE3B HOXB6 KLK10 GGT1 KLF10 METRN ATP8B1 AKR7A3 ZMYND8 CCNL1 NXN HSD17B11 REG3A ATP2B1 NR3C1 GAS6 APOD SNX7 ACSL1 LCN2 KLF6 PDZD8 CAMK2N1
EEIG1 LGALS1 TPSB2 PILRB PLAU GIMAP4 INHBA SMURF2 PHYH SMARCA1 IGF2BP3 RPS4Y1 TPCN1 HOMER3 DEPTOR ZKSCAN1 KLK8 COG7 WDR45B SPOCK1 DNMBP FZD2 PGGHG CD40 RTL8A
ARHGAP12 PEG10 TMT1A PRSS21 S100A2 DKK1 NPIPB3 MICAL2 LTBR PAWR ALCAM ETHE1 ST6GALNAC2 SH3GLB2 CPA3 DAB2 BASP1 CARD10 TLR4 PCK2 ZNF160 SHMT2 OXA1L ALOX5AP MAGEA3
LGR4 SLC7A7 TUFT1 SCAF4 CRISP3 AKR1C3 DACH1 IKBKE DNM1L RAB3B ENC1 PSMB8 TM4SF1 DUSP1 PRSS3 ADD3 RAB11FIP1 MYO15B SLC3A2 PIR SCD GLS PPP1CA ATP8A1 MT2A
SERTAD2 ALDH1A1 MGLL COTL1 ACTG2 SGMS1 SSX1 BICD1 JPT1 SRGN KRT81 LITAF MAGEA6 ADARB1
